Set: CPC001 HCC515 24H-ic 261-10.0
Species: Homo sapiens
Database: Enrichr library LINCS L1000 Chem Pert
Set type: genes differentially expressed after treatment with a drug or compound
Resource: https://clue.io/

Up-regulated or higher (61):
ANXA11, ANKRD27, AMDHD2, COPS7B, DRAM1, FBXO24, BICD2, HLA-DRA, FAM234B, CHRDL1, ADCY2, KARS1, ASL, CCDC30, KCNJ14, NPRL3, HMBS, TBC1D1, EDEM3, CAD, CD47, TM4SF1, AKR1B1, PREP, HADHA,
ITGA4, GFUS, C1orf56, H2BC8, CDX1, CCND2, PTPN21, TBX10, KCNJ13, AMPH, PKP3, KAZN, TSC22D3, RPN1, HTR5A, BCR, POGLUT2, IGF2BP2, HNRNPAB, CAT, TIMP3, EIF2B3, SH3BP5, ADM2, CD84,
GNB5, NPR1, PRUNE1, KCNF1, HSPG2, CCL25, NPM1, JPT2, PTPRF, TCEAL4, CTSE

Down-regulated or lower (51):
HOXB8, TOX4, CLEC16A, CASP10, AAK1, FZD2, CPSF7, SKIC2, AKTIP, MIF, ETFB, GSTZ1, GLRX, ELK4, SGF29, CDK10, CLOCK, ATF4, DNPH1, H4C4, FNDC4, CHD3, CELA2B, EHD1, SMNDC1,
GABRA4, ARPP19, EIF1AX, AKR1C1, IL27RA, ARHGAP35, CAP2, APOA1, KDELR2, CD8A, GAPDH, CARHSP1, TBC1D9, EPS15, ECEL1, DLGAP4, PYY, DSP, CETN3, CEP57, FMO2, NOLC1, ING4, KCNJ12, HIC2,
ATP6V0C
